Set: Staphylococcus aureus_mouse_lung_GDS4582_microbe:117
Species: Mus musculus
Database: Enrichr library Microbe Perturbations from GEO
Study: GDS4582
Set type: genes differentially expressed after infection
Resource: http://www.ncbi.nlm.nih.gov/geo/

Up-regulated or higher (351):
2010003K10Rik, 2010109K09Rik, Mdrl, Snhg26, 5230400M03Rik, 5830400J07Rik, Mirt1, 6030422H21Rik, 9130221J17Rik, Creb5, 9530053H05Rik, A530058O07Rik, A630035D09Rik, A630081D01Rik, Coxfa4l3, Ackr1, Acod1, Ada, Adamts4, Adgrg3, Adm, AI607873, Aldh1a3, Alpl, Ampd3,
Angptl4, Apoc2, Apold1, Arg1, Arg2, Arid5a, Asprv1, Atf3, AU014973, AU021128, AU023617, Treml6, Batf, Batf2, BC023105, BC100530, Bcl3, Bid, Birc3, C2, C3ar1, C5ar1, C78513, Calcr, Calhm6,
Camp, Ca13, Casp4, Ccdc88b, Ccl11, Ccl12, Ccl17, Ccl19, Ccl2, Ccl20, Ccl22, Ccl3, Ccl4, Ccl7, Ccr1, Ccrl2, Cd14, Cd177, Cd274, Cd300lf, Cd33, Cd83, Cdkn1a, Ch25h, Clec4d,
Clec4e, Clec5a, Csf1, Csf2, Csf2rb, Csf2rb2, Csf3, Csf3r, Csrnp1, Ctps1, Ctse, Cxcl1, Cxcl10, Cxcl11, Cxcl13, Cxcl2, Cxcl3, Cxcl5, Cxcl9, Cxcr2, Cyp27b1, D730005E14Rik, Dbn1, Dio2, Dusp2,
E230013L22Rik, Ebi3, Emilin2, Ereg, Exoc3l4, F10, Fcgr4, Ffar2, Fga, Fgg, Fgr, Fkbp5, Fndc4, Fosl1, Fpr1, Fpr2, Gadd45g, Gbp10, Gbp2, Gbp3, Gbp6, Gdf15, Gfi1, Ggt1, Glipr2,
Gm10309, Gm13889, Gm20735, Gm3579, Gm5879, Tasl2, Gpr35, Gpr84, H2-Q10, Has1, Hcar2, Hk3, Hmox1, Hpx, Hs6st1, Hsd11b2, Ido1, Ifi205, Ifi47, Ifit1, Ifitm6, Ifna9, Ifng, Igfbp3, Igsf6,
Igtp, Iigp1, Ikbke, Il10, Il12a, Il15ra, Il18bp, Il18rap, Il1a, Il1b, Il1bos, Il1r2, Il1rn, Il20rb, Il22, Il23a, IL1F9, Il6, Irak3, Irf7, Irgm1, Isg15, Itga5, Itgam, Junb,
Kcne4, Lacc1, Lilrb4a, LOC102634034, LOC432459, LOC73899, Ltb4r1, Ly6i, Mab21l3, Maff, Malt1, Map3k8, Marcksl1, Mcoln2, Mctp2, Mefv, Milr1, Mir155, Mlkl, Mmp8, Mmp9, Mreg, Mrgpra2a, Msr1, Mt1,
Mt2, Mthfs, Mx1, Mxd1, Myc, Ncf1, Ncf4, Neurl3, Nfe2, Nfe2l2, Nfil3, Nfkbid, Nfkbie, Nfkbiz, Ngp, Nlrc5, Nlrp3, Nnat, Noct, Noxo1, Nuak2, Il4i1b, Oas3, Oasl1, Olfm4,
Orai2, Orm1, Orm2, Orm3, Osm, P2ry2, Pappa, Parp14, Pde1b, Pdk4, Pfkfb3, Pgf, Pglyrp1, Pik3r5, Pilrb1, Pim1, Pira1, Pira2, Pirb, Pla1a, Pla2g7, Plaur, Plek, Plk3, Pram1,
Prg4, Pstpip1, Pstpip2, Ptges, Ptgs2, Ptx3, Rab20, Rab32, Rasd1, Rasl10b, Rdh12, Rel, Relb, Rgs1, Rgs16, Rhov, Rnd1, Rnf149, Rnf19b, Rsad2, Rtn4rl2, S100a8, S100a9, Saa1, Saa2,
Saa3, Samsn1, Sbno2, Sectm1a, Sectm1b, Sele, Selp, Sema7a, Serpina3g, Serpina3m, Serpinb2, Serpine1, Sh2b2, Sh3pxd2b, Skil, Slamf8, Slc11a1, Slc15a3, Slc26a4, Slc2a6, Slc39a14, Slc5a1, Slc6a20a, Slc7a11, Slc7a5,
Slfn1, Slfn3, Slfn2, Slfn4, Slpi, Smoc2, Smox, Smpdl3b, Snhg3, Snord47, Snord89, Snx10, Snx20, Soat2, Socs1, Socs3, Sod2, Stat2, Steap4, Stfa2l1, Stfa3, Tfpi2, Tgm1, Tifa, Timp1,
Tlr13, Tlr2, Tmem252, Tmem45b, Tnc, Tnf, Tnfaip2, Tnfaip3, Tnfrsf1b, Tnfrsf9, Tnfsf9, Tnip1, Trem1, Trem3, Tubb3, U90926, Ubd, Upp1, Vav1, Vnn3, Wfdc17, Wfdc21, Zbp1, Zbtb48, Zc3h12a,
Zmynd15

Down-regulated or lower (249):
Egflam, Rtn2, Cabcoco1, Klhl13, Prkg2, Grem2, 9230114K14Rik, 5930427L02Rik, Fam13a, Ncald, Calml4, Tmt1a3, Inmt, Rerg, Sec16b, Vegfd, Ms4a1, Cmya5, Bank1, Dnai3, Lgi3, Aplnr, D430019H16Rik, Plekhd1, Myl9,
Cd209a, Cytl1, L3hypdh, Nt5dc2, Sgpp2, Septin4, Sfrp2, Sh3tc2, Upk3b, Lrrn4, 2900001G08Rik, Hacd4, Adcy8, Ppp1r14c, Gap43, Adh1, Acsm1, Acoxl, Plscr4, Tril, Cmbl, Cstdc2, Olfml3, Clec3b, LOC552908,
Dnali1, Rsph4a, Olfml1, Ces1g, Higd1c, Abi3bp, Higd1b, Slc38a5, Slc16a7, BB182297, Plxdc2, Cst8, Rec8, Scn7a, Gm19439, Sox11, Col6a3, H3c15, Tmem119, Tex15, Dnah6, Csrp3, Ppbp, B230114P17Rik, Pcolce2,
Cfap144, Mettl24, Pbk, Pcp4l1, Slc6a2, Plekha6, Tnxb, Islr, Hlf, Zfp975, Kif26b, A230058F20Rik, Xlr3b, Sult1d1, Cnn1, 1110019D14Rik, Rtkn2, Scube2, Akap14, Tex11, Hyal1, 2900054C01Rik, 1810010H24Rik, Pamr1, Wnt2,
Tmt1a2, 2610507I01Rik, Kcne2, Dnah12, Misp3, Mapt, Sertad4, Fat3, Aspn, Mgl2, Fabp1, Coxfa4l2, Gulp1, Kcnk2, Stmn2, Abca8a, Ca14, Rida, Pcdha2, Clec1a, Bex2, Agr3, Pllp, Aox3, Ccl21a,
C1qtnf7, Chad, Slc6a15, Irs1, Cox6b2, Lama2, Cfap161, Gstt1, Art4, Drc12, Meox2, Aoc3, Fam162b, Rflna, Tcap, Wfdc1, Hmcn1, Tmem14a, D830026I12Rik, Agmo, Mdh1b, Hepacam2, Pierce2, Ppp1r14a, Ankrd63,
Adh7, Zmynd12, Frem1, Lrrc23, Rgs11, Npr3, Angpt1, Zfp85, 9030425L15Rik, Myct1, Gucy1a1, Aass, Smarca2, Pde5a, Cldn10, SIGLEC5, Gp2, Mfap5, Ushbp1, Glb1l2, 9530036O11Rik, Krt23, Dpp4, Fzd2, Itga8,
Stk33, Fcrl2, Lrrc74b, Ndnf, Mcee, Pde8b, BB144871, AI956758, Clec11a, Nxpe4, Pdk2, Mamdc2, Cyp1a1, Slc7a10, Synm, Nkain4, Sbspon, St8sia2, Prdm6, Cthrc1, Naalad2, Tppp, Tgfb3, Aard, Sh3rf2,
Tmem232, Pln, Arxes2, Pgm5, Hspa12b, Rnf186, Tinag, Stmnd1, Snai2, Cfap96, Vsnl1, Ca3, Kcnj13, Rbp1, Cox8b, Fxyd1, Fmo3, Rspo1, Wif1, Myh7, Ckb, Krtap17-1, Gdf10, Nrn1, Zfp760,
Nox4, Klhdc1, Lrat, BC028528, Slc4a5, Cidec, Enkur, Ogn, Slc2a13, Robo2, Cyp2e1, Amph, Fgf18, Fgfr3, Prkg1, Cckar, Cavin2, Samd12, Sned1, Txndc16, Hhip, Dnah7b, Atp1a2, Aspa
